NXPE3
Homo sapiens, CM4AI KOLF21J CRISPRi Gene Perturbation Atlas, Harmonizome

Up-regulated genes (268):
AADACL3, ABCB11, ABHD8, ACER1, ACOT12, ADAMTS7, ADGRF4, ADIRF, AGR2, ALDH1A1, ANXA8, ANXA9, APOL3, ARHGAP40, ARR3, ASTN1, ATP5MGL, AZU1, B3GNT4, BHLHA9, BMP8B, BRAP, BTBD17, BTNL8, C11orf91,
C1QL4, C4orf17, C5, CACNA1F, CAPS, CASP5, CATSPERZ, CBLN1, CBY2, CCDC110, CCDC183, CCDC198, CCDC27, CCDC47, CD200R1L, CD80, CD8B, CDH17, CELSR2, CEP295, CHTF8, CIMIP2C, CLEC19A, CLEC3A, CLTRN,
CNTF, COX8C, CPLX1, CRYL1, CSTL1, CXorf58, CYP2A13, CYP3A4, CYP4F12, DDC, DDX25, DEPP1, DLEC1, DNAJC22, DRC3, EDN3, ENAH, ERAP2, ETNPPL, ETS2, EVI2A, EXT2, EYA4, FAM13C, FAM204A,
FAM9B, FAM9C, FBXW10, FCER1G, FGD2, FIBIN, FIMP1, FOXA2, FOXO3, FZD1, GALNT15, GATA1, GATA6, GBX2, GDF6, GH1, GJA5, GJB4, GNLY, GOLGA6D, GOLGA8M, GOLGA8T, GPATCH8, GPD1, GPR101,
GPR151, GPR17, GPRC5A, GPRC6A, GRK7, H1-10, H2BC26, H3C4, HHAT, HLX, HMCN2, HS2ST1, HSPB8, IL19, INCA1, ITGA11, IZUMO3, KCNA1, KCNA7, KCNH3, KCNJ8, KCNJ9, KCNK16, KCNT1, KL,
KLF5, KLHL6, KLK6, LBHD1, LEPR, LHFPL3, LKAAEAR1, LOC107986837, LOC122539214, LRG1, LRRC15, LRRC19, LRRC32, LRRC36, LRRC43, LRTM3, LY6G6C, LY6G6D, LY6S, MAP3K7CL, MFSD6L, MGAT4C, MGP, MIP, MLN,
MTNR1A, NANOS2, NFATC2IP, NFKBIL1, NOXRED1, NPIPA7, NR1I2, NSD1, NUCB2, NUCLEOLIN, NUDCD3, NXPH4, ODAPH, OIT3, OPRK1, OR2AG1, OR2T8, PCDHGB4, PCLAF, PCMTD1, PGBD4, PIH1D2, PIK3C2G, PIK3R6, PLAC1,
PLEK, PLEKHG7, PLEKHS1, PNPLA5, POPDC2, POU1F1, POU2AF1, PPP4R3A, PPY, PRH2, PRR35, PRRG3, PSG3, PTPRA, PVALEF, PXT1, QSOX2, RAET1E, RASGRP3, RBP4, RBPMS, REEP1, RGS11, RNF112, RNF224,
ROM1, ROPN1, RORC, RSPH1, SAMD15, SAMD5, SAPCD1, SASS6, SERINC2, SERPINA10, SERPINB2, SERPINC1, SGPP2, SIAH3, SKOR2, SKP2, SLC22A13, SLC23A3, SLC25A41, SLC2A2, SLC3A2, SLC43A3, SPACA9, SPRYD7, SQOR,
SRGN, SRMS, STXBP4, SUFU, TBC1D21, TDRD9, TECTA, TEX53, THAP10, THSD8, TIFA, TMEM100, TMEM167B, TMEM190, TMEM225B, TMEM233, TMEM86B, TPBG, TRAF3IP3, TRIM50, TRPV3, TTC9B, TTLL1, TTLL10, TTPA,
UBE2U, UGGT1, UGT2A1, UNC13C, UTS2, VPS13A, VWC2L, WDFY4, WDR5B, ZBTB16, ZFP36, ZFP92, ZNF157, ZNF283, ZNF532, ZNF561, ZNF606, ZNF644
